Organism: Mus musculus
Source: KnockTF
Method: differential expression after knockdown or knockout of a transcription factor or cofactor; direction is not given

Most changed genes, in the source's order (500):
Bex6 Rgs5 Rad21l Vnn1 Trim43a Zfp541 Ebf2 Crygc Tacr3 Cav2 Taf7l Ccnb3 Zfp352 Ttc22 Lancl3 Gm13057 Rbm46 Tex101 Pax9 Atoh8 Slc34a2 Nkx2-2 AF067063 Spaca1 Cst7
Ott Tcstv1a Sycp2 Cyp4a12b 4930539M17Rik Tdpoz4 Usp9y Tdrd1 Obox3 Vmn2r94 Gm13040 Cxcl2 Sp140l2 Gm6812 Mir5119 Gm4567 AF067061 Dazl Grm6 Nr2f2 Nipal2 Foxl2os Gabra1 Ppp2r2b Onecut3
AU015228 Spata22 Usp17lb Usp17la Inpp4b Tcstv3 Slc6a11 Gabrq Mlc1 Hoxd9 Kcna5 Pramel3a 4930543E12Rik 4930579F01Rik Tdpoz5 Slc25a31 Lmx1a Elf5 Mcidas 1700047L14Rik Dcc Tmem72 Btla Tdrd9 Akr1cl
Phf11a Tdpoz3 Serpind1 Esrrg Clec4e Lrrc37 Ccser1 Lrrd1 Rasef Gprin3 Fcgr3 Mir421 Spint5 4933432G23Rik Gm20556 Dmrtc1b 4933408N05Rik Dcdc2a Tcstv5a Usp17lc Naalad2 Nkx2-3 Ephb1 Gypa Rspo2
Xlr Lrrc55 Gm12505 2210408F21Rik Zscan4b Sp110 Cdhr2 Tex12 Usp17ld Clec10a Ptprt Nxf2 Cryge Kcnd2 AI593442 Klrb1 A230072E10Rik Mrgprx2 Hoxd12 Gata3 Fcgr1 Sema6d Tmprss7 Bace2 Defb36
Ranbp3l Apol10b Vmn1r48 Tnnt3 Slc22a12 Sorcs3 Ube2u Prr16 Krtap4-26 Prdm12 2610203C22Rik Vmn1r1 D030025P21Rik A430088P11Rik Zscan4e BC147527 Gm2027 1700029M20Rik Zscan4d Tsga8 Ctxn3 Mid2 Hoxc5 Cldn1 Il1b
Plscr2 Sycp1 Apol7e Nxf7 Ddx4 Gm7104 Tmprss2 Mpo Lhx4 Rpe65 Clec2i Htra4 Dmbt1 Cxcr1 9630028B13Rik Cx3cr1 Fabp4 Omt2a Gmnc Zfp872 Nron Alppl2 Gm13498 Usp17le Prdm8
Klhl6 Gm6329 Pramel7 Paqr9 B230216N24Rik Apol7b Fam3b Alx3 Chrna3 Serpinb6b 9130227L01Rik Luzp4 Ubtfl1 Duox2 Eva1c Hoxa7 Mageb4 Ppp1r3d Crygd Igf2 Bhmt Fut2b Lhx1 Slc22a4 Aspn
Upk3a Pde6a Slc27a6 Bnc1 Fmo4 Adra1d Slc2a10 Postn Il10ra Cldn11 Omt2b Slc5a12 Spata32 Fat4 Foxl2 Pcdhb2 Gm5114 Spock3 Serpinb5 Tlx2 Trim75 Defb25 Krtap4-20 Gm16325 A230108P19Rik
Gm14015 Mir3473d Vmn1r14 Mov10l1 Kcne5 Zscan4f Pogk Mmp16 Asz1 Eci3 Armc12 Ctcfl Zscan4a Akr1c13 Asb12 Ido1 Tox Dmrt2 A930017M01Rik Prdm6 Crygb Otx2os1 Mael Tdrkh Gm1995
Zscan4c Tex19.2 Alpk1 Klhl40 Cd163 Tcstv2c Hoxc6 Cacna2d3 Arpp21 Capns2 Lrrc32 Gm4971 Sp6 Bfsp2 Ly6a Slfn2 Wif1 Rhox13 Nfia Zfp36l3 Mei1 Tex15 Ankrd22 Hsf5 Dzank1
Hormad1 Mpl Havcr2 Trem2 Grm8 Ankrd1 Rab40b Cnih3 Hoxd8 Stoml3 Spmip6 Pdx1 Zfp92 Strc Nek11 Abca17 Gdpd4 Spata16 Nrl Nme8 Pcdhb12 Znrf4 Rassf9 Gpr150 Adra1a
Krt78 Astl Htr5b Zfp366 Kcnip1 Zar1l Fxyd3 Cxcl11 Lrrc43 Krt74 Speer4c2 Mrgprb1 Spaca4 Csf2rb Mroh5 Bglap Wfdc9 Airn Serpine3 Gm20554 4930555G01Rik Ace3 4933422A05Rik Pramel1 Stk31
1700013H16Rik Alyreffm16 Msantd5f6 P2rx7 Pdcd1 Mylk2 Pramel3c Msmb Cd96 Pramel3d Henmt1 Glis3 Ftcd Adcyap1 Prkcq Vmn1r90 Tuba3b Trim43b Me3 Serpina7 Nrk Dmgdh Cpb1 Hoxa2 Sntg1
Apoa1 Tbr1 Tmem200a Tcl1b2 Asb18 Gm6902 Spata31e4 C330022C24Rik Alyreffm13 Ltb4r2 Aspa Arx Kcna6 Kcnv2 AU019990 Adad1 Alyreffm10 Sox9 Cyp2e1 Bmper Oas1e Mpp4 Tex11 Isl2 Irx5
Slc9a9 Nedd9 Cxxc4 T Cntnap3 Figla Wnt8a Alyreffm14 Lzts1 Foxa1 Sost Il16 Folh1 Shbg Spo11 Siglecl2 Nav3 Irf4 F12 Chrna2 Mroh2b Aqp2 Tmt1b Il1rl1 Htr4
Selp Slc5a9 Ermap Cxcl5 Cxcl1 Ccdc83 Fam24a Aff2 Ccl17 Ces2g Rasgrf1 Ltf Npbwr1 Krt25 Slc2a13 Ano2 Fam50b Gpr26 Kcns1 Fmo1 Spem1 2010003K11Rik Thsd7b Foxe3 Glp2r
Kctd16 Pcdhb11 Cysltr1 Cpa1 Mtnr1a Spink5 Qrfpr Opcml H2-Eb2 Sp9 Pabpn1l Sp140 4930503E14Rik Slc22a13 Hpse2 Ifit3 Hoxb2 Ifi27l2a 8430423G03Rik Rhox4c AW495222 Gpx2-ps1 Srpx 1700071M16Rik Smim18
Msantd5f7 4930488L21Rik 4930471M09Rik 4833412C05Rik 4933417O13Rik Pcdha3 Gm15997 D230030E09Rik Ddr2 Calcoco2 Cacna1s Alyreffm17 Krtdap Evx1 Matn4 Lypd4 Cdk14 Cpb2 Zfp9 Slc6a14 Ppef1 Ces2e Otog Wnt8b Krtap4-13
Gm15107 A330102I10Rik Piwil2 Limch1 Tex16 Pnpla5 Hoxb1 Cfh Kcne1 Grap2 Msantd5f10 Gm2061 Mir684-1 Alyreffm15 Obox6 Fut1 Akr1c14 Hoxa11 Tchh Neto2 Bhmt2 Zswim2 Atoh1 Arg2 Fbp1

Perturbed factor: Ssrp1 (DataSet_11_278)
